BRD-K24496482_SB590885_BT20_3_h_0.04_um
Homo sapiens, Harmonizome dataset LINCS L1000 CMAP Signatures of Differentially Expressed Genes for Small Molecules

Set type: small molecule perturbation
Association: gene-small molecule associations by differential expression of gene following small molecule perturbation
Measurement: gene expression by L1000 assay

Increased expression (20):
KRT17, UFM1, EGR1, CD55, RUNX3, KLF10, FOSB, SFTPA2, AREG, SPATA2L, DUSP2, EGR3, GDF15, SFTPC, IGL, MAFF, BHLHE40, 1060P11.3, SFTPD, CYP4B1

Decreased expression (15):
E2F2, ENPP2, CALM1, S100A7, NRCAM, SPP1, DEFB1, VCAN, PEG10, NEFL, BLNK, PRKCI, IGFBP5, PLOD2, TNS1
